# CPC009 A375 6H-BRD-K37124285-10.0

Organism: Homo sapiens
Source: Enrichr library LINCS L1000 Chem Pert
Set type: genes differentially expressed after treatment with a drug or compound
Resource: https://clue.io/

Up-regulated or higher (28):
ADRA1A, ANAPC13, BTF3P11, CD4, CLCNKB, DEFB1, EXT1, GBE1, IFNGR1, IFT81, INPP5B, IQCH, IQSEC3, ITGBL1, KCNQ2, MBNL1, MEIS3P1, NFKBIB, NR2E3, PAH, PCBD1, PPP1R14B, PRAF2, TBC1D1, TCP11L1,
TGM2, TM4SF1, ZFAND5

Down-regulated or lower (23):
ABCF3, ACSBG1, APPBP2, ASAP3, ASIC2, ATPAF2, BNC1, CCL19, CDC14B, CDC42EP4, CEBPD, CIB2, CLDN14, DPT, ENPP1, ESRRA, ETHE1, GPX2, HLA-DRA, LINC00574, NALF2, NTRK2, TMEM230
